Organism: Homo sapiens
Source: Harmonizome dataset Carcinogenome Chemical Perturbation Carcinogenicity Signatures
Set type: small molecule perturbation
Association: gene-small molecule perturbation associations by differential expression of gene following small molecule perturbation
Measurement: gene expression by L1000 assay

Increased expression (29):
- PPARG (peroxisome proliferator activated receptor gamma)
- CHMP6 (charged multivesicular body protein 6)
- UBQLN2 (ubiquilin 2)
- PLSCR1 (phospholipid scramblase 1)
- HERC6 (HECT and RLD domain containing E3 ubiquitin protein ligase family member 6)
- HOXA10 (homeobox A10)
- HSPA1A (heat shock protein family A (Hsp70) member 1A)
- GPATCH8 (G-patch domain containing 8)
- NUDT9 (nudix hydrolase 9)
- SNAP25 (synaptosome associated protein 25)
- GARRE1 (granule associated Rac and RHOG effector 1)
- FOXJ3 (forkhead box J3)
- LCN2 (lipocalin 2)
- CXCR4 (C-X-C motif chemokine receptor 4)
- NOSIP (nitric oxide synthase interacting protein)
- STIMATE (STIM activating enhancer)
- NR1H2 (nuclear receptor subfamily 1 group H member 2)
- ABHD6 (abhydrolase domain containing 6, acylglycerol lipase)
- P4HTM (prolyl 4-hydroxylase, transmembrane)
- EVL (Enah/Vasp-like)
- MAPKAPK5 (MAPK activated protein kinase 5)
- MAP7 (microtubule associated protein 7)
- UGDH (UDP-glucose 6-dehydrogenase)
- INPP4B (inositol polyphosphate-4-phosphatase type II B)
- ADAM10 (ADAM metallopeptidase domain 10)
- C2CD5 (C2 calcium dependent domain containing 5)
- POLA1 (DNA polymerase alpha 1, catalytic subunit)
- GSTZ1 (glutathione S-transferase zeta 1)
- SIAH2 (siah E3 ubiquitin protein ligase 2)

Decreased expression (22):
- LDHD (lactate dehydrogenase D)
- OXA1L (OXA1L mitochondrial inner membrane insertase)
- PPP2R3C (protein phosphatase 2 regulatory subunit B''gamma)
- IARS2 (isoleucyl-tRNA synthetase 2, mitochondrial)
- ST6GALNAC2 (ST6 N-acetylgalactosaminide alpha-2,6-sialyltransferase 2)
- NT5DC2 (5'-nucleotidase domain containing 2)
- SLC7A5 (solute carrier family 7 member 5)
- NVL (nuclear VCP like)
- HSD17B11 (hydroxysteroid 17-beta dehydrogenase 11)
- TLCD3A (TLC domain containing 3A)
- RAI14 (retinoic acid induced 14)
- AKR7A2 (aldo-keto reductase family 7 member A2)
- CNDP2 (carnosine dipeptidase 2)
- PCNA (proliferating cell nuclear antigen)
- CRELD2 (CRELD disulfide isomerase 2)
- YTHDF1 (YTH N6-methyladenosine RNA binding protein F1)
- PCK2 (phosphoenolpyruvate carboxykinase 2, mitochondrial)
- MAP4K4 (mitogen-activated protein kinase kinase kinase kinase 4)
- SOX12 (SRY-box transcription factor 12)
- TWF2 (twinfilin actin binding protein 2)
- SUPV3L1 (Suv3 like RNA helicase)
- RNF2 (ring finger protein 2)

Set: CRCGN009_HEPG2_24H:P24
2,5-dithiobiurea 1.23 um perturbation at 24 h in HEPG2 (Carcinogenome)
